Organism: Homo sapiens
Source: CM4AI KOLF21J CRISPRi Gene Perturbation Atlas, Harmonizome

Up-regulated genes (239):
BMAL2, PARP15, GTF2IRD1, CCDC47, SH3TC1, SP7, GET1, BTG4, LIPH, UBAC2, ANAPC2, ZNF146, LCT, ZNHIT1, TPST1, CFAP107, CPHXL2, TBXA2R, ALX4, INSM1, MAGEB17, SAMD9, PIP5K1A, RASSF9, CSNK2A3,
MYCT1, ENTPD3, IGFL3, GNG13, MED9, UCP1, CFAP74, FOSB, PTPDC1, ABTB1, DUSP29, CNGA4, MED24, CXorf58, ACAN, FGF19, CREB3L3, B3GNT9, ETV3L, F7, PTPN20, C1orf202, TMEM214, FAM131C, EXOC3L1,
VAV1, IGSF8, TPPP, PITX2, CPB2, PDE6C, RASA2, AEBP2, DEFB134, ADTRP, CIDEA, NT5C1A, OXTR, CCDC190, RMC1, TMOD4, ECM1, FOXO1, CTRC, GAA, ADGRG3, CEACAM8, SAE1, C11orf87, GATA5,
DUSP11, SNTN, ALDH1A1, STAB2, SAMD11, POU2AF1, KCNK7, EPHB3, BSX, MINAR2, FCGRT, KNG1, KCND1, GP5, EFCAB9, NKX2-5, PXT1, CLDND1, CST7, KRR1, STOML3, EPCIP, PRSS22, ANKRD11, ADRB2,
NUP88, SMAGP, SNRPG, RHEX, MECOM, NUDT18, DNAH7, SPEF2, SHTN1, PSG11, PENK, GLUD2, CTXND1, SLC22A9, ABCG5, PRSS51, ASPHD2, ANGPTL7, NRM, LOC124904542, UPB1, CRACR2A, ZNF823, CARD9, SCN3B,
MCM8, HORMAD2, ARHGAP18, KRTAP12-1, E2F7, MINAR1, DNAH10, ZNF281, SAMD15, TBK1, FGR, GKN2, MUSK, GJA9, CA7, GPR61, TRPM8, KCNV1, SUPT20HL1, C2CD4B, MRPS34, RASSF6, LRRD1, DUSP16, LCP2,
FKBP7, FMO2, TTLL2, EIF6, NPB, SORCS3, SNAPC2, CD96, BTN1A1, WNT10B, LAMP3, LOC107986837, CMPK2, PAPOLB, CALML5, ZNF572, ICAM5, ENTREP1, LGR5, FOXP4, NIM1K, SLC45A4, OSGIN1, NR0B1, LMX1A,
YAP1, SLC17A8, CTSO, FETUB, GDA, HPGDS, ZPBP, KLK7, CD28, C8G, SERTM2, CCDC78, CFAP90, OCSTAMP, LY6G5C, THEMIS, P2RY2, GOLGA8R, SPATA9, FMR1NB, DGUOK, ISLR, SHOX, CHDH, TMED9,
ASB17, CLEC4D, ERVV-2, CXCL1, SCD5, H1-6, MZB1, ZNF556, EYA4, CCDC27, TNFSF4, BTNL8, NUTM2A, DRD5, KLF1, NHERF1, JAML, RNASE11, EDN2, MAGEB6, ISM2, TAT, RPA4, ACADL, SLC25A41,
C1orf105, TOMM20L, MEI1, DENND6B, SPRR2F, PHOX2A, DPEP2NB, SPINK1, NIBAN3, SPDYE2B, C17orf107, COPS2, CACNA2D3, ODAD1

Silenced gene: CRABP2
